# NUDCD2

Organism: Homo sapiens
Source: Harmonizome dataset CM4AI KOLF21J CRISPRi Gene Perturbation Atlas
Set type: gene perturbation
Association: gene-gene perturbation associations by differential expression of gene A following perturbation of gene B
Measurement: gene expression by RNA-seq

NudC domain containing 2.  (NCBI Entrez Gene Database, 134492)

Increased expression (242):
NDST4, GDNF, SCNN1G, NEU4, C19orf67, MYOM2, SLC23A1, UNC45B, ANKRD34A, NOTUM, C9orf152, FOLR2, PLCH2, PKP1, GPR151, TNFSF14, AMTN, CLEC19A, OR10A2, EPB42, SKOR1, AADACL3, UCP3, PPIAL4G, CPB2,
TTLL8, PCDHGA12, DHRS9, RHOJ, ANXA2R, TMEM52B, AMPD1, NRGN, C5orf46, ASCL2, MYOZ2, RNASE6, ERAP2, CLEC5A, TRIM42, PNOC, ATOH7, CPLX3, TMC2, LVRN, TDO2, NR4A3, TLDC2, CLNK, NPPC,
COXFA4L2, CCDC198, CCN5, EPOP, OR6N1, GBP1, GBP2, OR10H5, PNLIPRP1, VN1R1, ACER1, DUSP29, H1-8, OR9H1, FAM90A12, SPMIP1, SPMIP7, OR2I1, FAM240C, FAM240A, SPMIP3, SERTM2, LHFPL7, SMLR1, OR6F1,
SLC2A5, GOLGA7B, ANXA10, DAO, PTGDR2, PTPRC, GGT5, FOXD1, LBHD1, SLC22A10, CD274, CACNA1S, FBXW11, NHLH1, SRPK3, ABCA8, C9, CHEK2, TACR2, MS4A13, CDKN2C, CCR8, PDE1B, TIFAB, GRIN1,
F2RL3, LAIR1, ECM1, AGXT2, FZD1, ALOX5AP, VWA3A, CARD9, BPIFB4, NIFK, KCNN4, ADGRF5, BCL2A1, KLF1, CALML5, IL12A, HCAR1, CDH10, RFPL1, HUS1B, MYF6, COX6A2, ZNF366, ENTPD8, SLC40A1,
KRT15, SMYD1, CEACAM16, TTC9B, FCN1, ZMYND10, THBD, GH1, CFAP47, SLCO1C1, PRAC2, NAT2, TGM2, GPRC6A, AMER2, DQX1, TTC29, TAS2R46, SLC17A3, MMP12, SYNE3, MMP13, PHACTR3, BTNL9, PSG8,
IBSP, SCNN1B, RNF224, B4GALNT2, FGF16, OTOP2, ITPKA, NT5C1B, CD8A, C18orf63, CD8B, PPY, SMIM23, SNTN, LRRC38, ACSS1, PCDHB5, MMP19, ZC3H11C, RNF227, PRAP1, RNFT1, LAMA1, ECM2, SOAT1,
PITPNM1, SMG9, PRSS8, HNRNPUL1, TCN2, PTPN2, VRK1, EFHD1, FERRY3, PBX4, AQP3, RRAGC, GRIN3A, CYP27B1, BMPR1A, ZNF254, ARL17A, BNIP2, ADGRF3, EPHA2, CHST11, ZSCAN25, RAB28, HIF3A, PRKAA2,
LAYN, ARHGAP32, SVOP, METTL6, FAM114A2, NLRC5, ANGPTL4, ITGA10, TMPRSS5, SHISA3, ACP4, EMP1, SLC35B3, SLC22A6, KIZ, DNAH14, ENTPD1, GHITM, MT1E, ADA2, TENM1, TMEM255B, RECK, NUMB, ZNF543,
SEPTIN11, ASB13, FMNL2, HOMER1, SLC18B1, FILIP1, RHOU, P2RY1, ERICH1, PTPDC1, NAA40, AZIN1, SPNS1, IGFBP5, ZNF774, PLTP, CCR10

Decreased expression (119):
- LOC124900192 (uncharacterized LOC124900192)
- NUDT9 (nudix hydrolase 9)
- MGME1 (mitochondrial genome maintenance exonuclease 1)
- IL11RA (interleukin 11 receptor subunit alpha)
- HMMR (hyaluronan mediated motility receptor)
- NUDCD2 (NudC domain containing 2)
- PTPN7 (protein tyrosine phosphatase non-receptor type 7)
- ARL6IP5 (ARF like GTPase 6 interacting protein 5)
- PXDC1 (PX domain containing 1)
- FZD4 (frizzled class receptor 4)
- C1orf74 (chromosome 1 open reading frame 74)
- IQCN (IQ motif containing N)
- HLA-G (major histocompatibility complex, class I, G)
- BEX1 (brain expressed X-linked 1)
- PVALEF (parvalbumin like EF-hand containing)
- ATOH1 (atonal bHLH transcription factor 1)
- LDHC (lactate dehydrogenase C)
- FGF4 (fibroblast growth factor 4)
- SPAAR (small regulatory polypeptide of amino acid response)
- BRICD5 (BRICHOS domain containing 5)
- TMEM121 (transmembrane protein 121)
- ADAT3 (adenosine deaminase tRNA specific 3)
- MROH5 (maestro heat like repeat family member 5 (gene/pseudogene))
- GLIPR1L2 (GLIPR1 like 2)
- CDKN2A (cyclin dependent kinase inhibitor 2A)
- SPDYE6 (speedy/RINGO cell cycle regulator family member E6)
- OR52A5 (olfactory receptor family 52 subfamily A member 5)
- PON1 (paraoxonase 1)
- HES3 (hes family bHLH transcription factor 3)
- PKD1L1 (polycystin 1 like 1, transient receptor potential channel interacting)
- KMO (kynurenine 3-monooxygenase)
- GCOM1 (GCOM1, MYZAP-POLR2M combined locus)
- UBXN10 (UBX domain protein 10)
- SPATA9 (spermatogenesis associated 9)
- TBC1D10C (TBC1 domain family member 10C)
- TMEM229A (transmembrane protein 229A)
- ZFP92 (ZFP92 zinc finger protein)
- LY6G6D (lymphocyte antigen 6 family member G6D)
- ITGAL (integrin subunit alpha L)
- CDH26 (cadherin 26)
- LSM10 (LSM10, U7 small nuclear RNA associated)
- CCT6A (chaperonin containing TCP1 subunit 6A)
- RTCB (RNA 2',3'-cyclic phosphate and 5'-OH ligase)
- EFTUD2 (elongation factor Tu GTP binding domain containing 2)
- DEF6 (DEF6 guanine nucleotide exchange factor)
- PACSIN1 (protein kinase C and casein kinase substrate in neurons 1)
- SNAP23 (synaptosome associated protein 23)
- COA4 (cytochrome c oxidase assembly factor 4 homolog)
- TUBB6 (tubulin beta 6 class V)
- NGDN (neuroguidin)
- RDX (radixin)
- PCDH12 (protocadherin 12)
- NBPF8 (NBPF member 8)
- FBLN5 (fibulin 5)
- CDH15 (cadherin 15)
- KCNK7 (potassium two pore domain channel subfamily K member 7)
- RPS26 (ribosomal protein S26)
- SNU13 (small nuclear ribonucleoprotein 13)
- SLC23A3 (solute carrier family 23 member 3)
- IDH3G (isocitrate dehydrogenase (NAD(+)) 3 non-catalytic subunit gamma)
- NOS3 (nitric oxide synthase 3)
- RCC2 (regulator of chromosome condensation 2)
- CCDC171 (coiled-coil domain containing 171)
- ABRAXAS1 (abraxas 1, BRCA1 A complex subunit)
- CHTF8 (chromosome transmission fidelity factor 8)
- FOXL2NB (FOXL2 neighbor)
- PDGFB (platelet derived growth factor subunit B)
- SLMAP (sarcolemma associated protein)
- PFKFB2 (6-phosphofructo-2-kinase/fructose-2,6-biphosphatase 2)
- CLDN18 (claudin 18)
- RALGAPB (Ral GTPase activating protein non-catalytic subunit beta)
- DOT1L (DOT1 like histone lysine methyltransferase)
- CLEC4A (C-type lectin domain family 4 member A)
- TMEM150B (transmembrane protein 150B)
- RALA (RAS like proto-oncogene A)
- PRAM1 (PML-RARA regulated adaptor molecule 1)
- SAP30L (SAP30 like)
- ABHD8 (abhydrolase domain containing 8)
- ZFAND6 (zinc finger AN1-type containing 6)
- STAG2 (STAG2 cohesin complex component)
- PLXNA4 (plexin A4)
- MDM2 (MDM2 proto-oncogene)
- TNRC18 (trinucleotide repeat containing 18)
- POLR2A (RNA polymerase II subunit A)
- CDK5RAP3 (CDK5 regulatory subunit associated protein 3)
- FAHD2A (fumarylacetoacetate hydrolase domain containing 2A)
- SLC39A6 (solute carrier family 39 member 6)
- CMC4 (C-X9-C motif containing 4)
- CLIP2 (CAP-Gly domain containing linker protein 2)
- GDAP1 (ganglioside induced differentiation associated protein 1)
- WDR41 (WD repeat domain 41)
- SLC46A1 (solute carrier family 46 member 1)
- FHOD3 (formin homology 2 domain containing 3)
- TFF3 (trefoil factor 3)
- PRODH (proline dehydrogenase 1)
- NARS1 (asparaginyl-tRNA synthetase 1)
- GRAMD1A (GRAM domain containing 1A)
- DYNLL1 (dynein light chain LC8-type 1)
- PHLDB3 (pleckstrin homology like domain family B member 3)
- FOXO3 (forkhead box O3)
- METTL27 (methyltransferase like 27)
- ST13 (ST13 Hsp70 interacting protein)
- PTPN6 (protein tyrosine phosphatase non-receptor type 6)
- OSGEPL1 (O-sialoglycoprotein endopeptidase like 1)
- NUP37 (nucleoporin 37)
- STEEP1 (STING1 ER exit protein 1)
- HSD17B2 (hydroxysteroid 17-beta dehydrogenase 2)
- PIK3R1 (phosphoinositide-3-kinase regulatory subunit 1)
- ZNF674 (zinc finger protein 674)
- TIPRL (TOR signaling pathway regulator)
- DACT1 (dishevelled binding antagonist of beta catenin 1)
- SNRNP40 (small nuclear ribonucleoprotein U5 subunit 40)
- APC (APC regulator of Wnt signaling pathway)
- GOLGA6L10 (golgin A6 family like 10)
- ZNF285 (zinc finger protein 285)
- SIPA1 (signal-induced proliferation-associated 1)
- CNOT3 (CCR4-NOT transcription complex subunit 3)
- SARM1 (sterile alpha and TIR motif containing 1)
- NCSTN (nicastrin)
